Organism: Homo sapiens
Source: CM4AI KOLF21J CRISPRi Gene Perturbation Atlas, Harmonizome

Up-regulated genes (187):
ABCA8, ACER1, ACTA1, ADAMDEC1, AFF2, AMPD1, ANGPTL8, ANXA8, APOH, APOL6, ARFGAP1, ASAH2, ATOH1, BBS9, BIN2, BOLA2, BPIFC, C18orf63, C1QTNF1, C20orf204, C2orf15, CACNA1I, CBS, CDC25C, CDKN2A,
CDKN2B, CEACAM4, CELA3B, CENPB, CFHR1, CHI3L2, CHRD, CLEC1A, CNNM3, CNTN6, CPA4, CPEB2, CREB3L3, CRMP1, CTAGE4, CTNNA3, CX3CR1, CYBB, CYP26B1, CYP2A6, CYP2U1, DDC, DHRS9, DMRT3, EEF1B2,
EN1, EPHA1, ESAM, FAM9B, FAXC, FBLIM1, FCRL3, FIGLA, FNDC9, FOXD4L5, FOXG1, FPR2, FSHR, GBE1, GBP3, GBP6, GCC2, GHRH, GJC2, GK3, GPR21, GRK1, GRM3, GRPEL2, GSPT1,
GSTM2, GTSF1, HBA1, HLF, HNF1B, IGF2, IQCF1, ITGB3, KCNH5, KCNK15, KCNV1, KRT23, LHFPL1, LILRB3, LOC112694756, LOC124904542, LRCOL1, LRTM2, LY6S, LYVE1, MAG, MIOX, MMP10, MOCS3, MS4A3,
MSANTD5, MT1H, MYO16, MYOZ2, NFATC2, NFATC4, NKX6-1, OR10A4, OR11A1, OR8A1, PAX9, PCDHB11, PCDHGB5, PDYN, PFDN2, PLA2G12B, PLAAT4, PRG4, PRR20G, RAB40AL, RERGL, RGPD3, RNF43, ROPN1L, RPE65,
RRAD, RSPH10B, RTN3, S100A9, S100B, SCGB3A2, SCML4, SCRT2, SECISBP2L, SEMA4F, SHCBP1L, SIRPB2, SLC13A5, SLC25A26, SLC26A9, SLC34A3, SLC35G6, SLC4A1, SLC6A18, SLC7A4, SLX1A, SMCO3, SMN2, SPAG8, STAT6,
STBD1, STING1, SYT15, TBC1D10C, TBX5, TEX14, TH, THSD1, THSD8, TIAM2, TIGD6, TMEM131L, TMEM191B, TMEM271, TMPRSS5, TNFRSF19, TPH1, TPSD1, TSR3, TSSK4, TUBB2A, TYR, UBA5, UBQLN1, USE1,
USH1G, UTS2R, VSX1, WEE2, WNT7A, XCL1, ZAR1, ZBP1, ZNF593OS, ZNF629, ZNF813, ZSWIM2

Silenced gene: UBL7
